Organism: Rattus norvegicus
Source: Enrichr library DrugMatrix
Set type: genes differentially expressed in rat or human cells and tissues after a compound
Resource: https://ntp.niehs.nih.gov/drugmatrix/

Up-regulated or higher (319):
Acaa1b, Acaa2, Acadl, Acadm, Acads, Acadvl, Acat1, Acox1, Acsl1, Actn2, Actr10, Acy1, Agpat2, Ak3, Aldh6a1, Anapc5, Anp32e, Anxa5, Apoe, Aqp7, Arl2bp, Arl6ip5, Atp1b1, Atp5f1c, Atp5mc1,
Atp5mc2, Atp5pb, Atp5po, Atp6v0b, Bag3, Baiap2, Bckdk, Bhlhe41, Bri3, C17h6orf62-ps1, C1qb, C1qbp, C1qc, Ca3, Calm2, Camk1, Canx, Ccl5, Ccn3, Cdk11bl1, Cdo1, Chkb, Ciao2b, Cidea, Cisd1,
Ckm, Clk4, Clpx, Clu, Cnn1, Cops2, Cops4, Copz1, Cox5a, Cox7b, Cpt1b, Cpt2, Crat, Cryab, Cs, Csrp1, Csrp3, Cstb, Ctbp1, Ctsd, Ctsf, Ctss, Cxcl9, Cyp26b1, Cyp2e1,
Dcn, Dcxr, Ddx27, Decr1, Dek, Dennd2b, Dgat2, Dhrs11, Dkk3, Doc2g, Dstn, Dusp7, Ece1, Echs1, Eci3, Egln1, Eif2s1, Eif5b-ps1, Eln, Emc10, Ephx1, Ephx2, Esd, Exosc4, Ezr,
Faap24, Fam76a, Fgl2, Fhl1, Fhl2, Fitm1, Fkbp5, Flna, G3bp2, Gabarap, Gdi2, Glul, Gmpr, Gnpat, Gpbp1, Gpcpd1, Gstp1, Gyg1, Hacd2, Hadhb, Hbp1, Herpud1, Hmga2, Hmgn3, Hnrnpa1,
Hnrnpk, Hprt1, Hspb6, Hspb7, Hspb8, Hspe1, Ibsp, Ifngr1, Immt, Irf7, Itgb1, Itm2c, Ivns1abp, Jade1, Klc1, Klhl41, Lamb2, Lamp1, Ldb3, Ldha, Lgals3, Lgals3bp, LOC100125365, LOC364802, Lsm5,
Lypla2, Lyve1, Macrod1, Me1, Mfn2, Mgat3, Mgp, Mlip, Mlycd, Mmp14, Morc3, Mrfap1, Mrps7, Mtarc2, Mtmr6, Myh11, Mypn, Napa, Ndfip1, Ndufb10, Nedd8, Nlgn2, Npc2, Nploc4, Npy,
Nr1d2, Nrbp2, Nudt4, Nudt7, Ogt, P4hb, Pccb, Pck1, Pde4dip, Pdk2, Pdk4, Pdlim5, Pecam1, Penk, Pfdn5, Pfkm, Pgam1, Pgm5, Pgp, Pgrmc2, Phb2, Phlda3, Phpt1, Pik3ip1, Pitrm1,
Pklr, Plec, Plekhb2, Plpbp, Pnpla2, Ppfibp1, Ppif, Ppm1b, Ppp1cb, Ppp2ca, Ppp2r1b, Psma1, Psma5, Psmc1, Psmc5, Psmd2, Tep1, Ptpn11, Pts, Rab11b, Rab5if, Rack1, Ramp2, Ran, Rangrf,
Rapgef5, Rb1, Rbis, Rbm10, Rbm39, Rere, Retsat, RGD1561181, RGD1564906, Rheb, Rmnd5a, Rnf10, Rock2, Rpl10, Rpl10a, Rpl12, Rpl23, Rpl39, Rpl6, Rps15, Rps19, Rps20, Rps6, Rpsa, RT1-Da,
RT1-DMb, Selenop, Selenow, Sesn1, Sgta, Sh2b1, Slc16a1, Slc25a20, Slc25a3, Slc25a4, Slc2a4, Sln, Smim7, Smpd1, Snrpel1, Snx3, Snx33, Sod1, Sorbs1, Sorbs2, Xdh, Sparc, Sptbn1, Stard10, Stat3,
Sugp2, Sulf2, Swi5, Tagln, Tbce, Tfam, Timm10, Timm13, Tjp1, Tm9sf2, Tmed10, Tmed2, Tmed7, Tmem14c, Tmem50b, Tmem65, Tmem82, Tmt1a, Tnni3, Tnni3k, Tpm2, Tpp1, Tpt1, Tspan3, Txndc15,
Tyrobp, Ube2b, Ucp1, Urod, Use1, Uso1, Usp14, Usp2, Usp5, Vdac2, Vegfb, Vps25, Wars1, Wdr13, Wls, Wsb2, Ybx3, Zfp330, Zfp36l2

Down-regulated or lower (281):
Apoa1, Ppp2cb, Rpl35a, Btg2, Glod5, Rps17, Apln, Kgd4, Dnajc15, RGD1563521, Plcg1, Fabp2, Tle5, Coq7, Slc4a1ap, Ehd4, Usf2, Tcf4, Cd74, Aasdhppt, Isyna1, Id1, Dync1i2, Akr1a1, Cops9,
Rgs5, Eif5, St3gal6, Micos10, Trim63, Xirp1, Mrpl42, Tns1, Ndufb8, Tuba1b, Ndufb7, LOC685548, Tagln2, Rras2, Lmod2, Ndufa5, Mrps23, Ppp1r3c, Hadh, Lman1, Cavin3, S100a4, Psma2, Dync1li2, Ndufaf3,
Trim72, Cdkn1a, Ndufs6, Fblim1, Prph, Pxdn, Bmal1, Rpl32, Lamb1, Plbd2, Tfrc, Depp1, Pcsk6, Tmem38a, Chordc1, Txnip, G0s2, Akt2, Acp6, Pgap6, Atp5mf, Unc119, Tmem126a, Rnpep, Gipc2,
Col5a3, Abcc1, Srsf5, Fads3, Hikeshi, Dsp, Smim3, Atp5mc3, Pcca, Col4a5, Slc38a2, Tppp3, Cox6a2, Med1, Mrpl28, Dnpep, Myadm, Uqcrh, Cdc5l, Fth1, Baat, Cnn3, Ndufa10l1, Hrg, Uqcc2,
Myl3, Ctnnal1, Dmac1, Itgb1bp2, Alas1, Rps3a, C20h6orf136, Auh, Gnb1, Mrpl45, Ndufs7, Hspa5, Htra3, Rrp7a, Psmd11, Cox10, Rps11, Ndufb5, Mrpl17, Lgals1, Slc35f5, Plxnd1, Podxl, Cdc42, Sh3bgr,
C18h18orf32, Spink8, Mrpl32, Ldhb, Pla2g5, Otud4, Dst, Gfm1, Gadd45a, Ndufs2, Pnrc1, Tsc22d4, Rbms2, Mpc1, Coa5, Cxxc5, Retreg1, Ppp1r14c, Ccng1, Tgm2, Golga4, Banf1, Man1c1, Sert1, Rhoc,
Uqcrc2, Park7, Adora3, Snw1, Fabp4, Cycs, Trappc2l, Dyrk2, Dot1l, Popdc2, Atp5f1a, Ldhal1, Coq10a, Pitpnb, Col4a1, Inhbe, Mrpl15, Prkar1a, Lix1l, Hopx, LOC690109, Cav1, Zfp219, Clic2, Enc1,
Kti12, Paqr6, Rarres2, Vps51, Smad5, Ndufaf8, Ndufb11, Fbxw5, Ubqln1, Nrep, Rrad, Pabir1, Ddx6, Pacsin2, Ada, Sox18, Palm2akap2, Prap1, Rbpms2, Tmem204, C19h1orf198, Fos, Eif4ebp1, Cox14, Adamts1,
Mmp15, Apoo, Tnfsf12, Kcna2, Ifrd1, Tacr1, Ugp2, Sdcbp, Galnt2, Akr1b1, Lamtor2, Plaat3, Ddit4l, Ccdc47, Cox17, Pkp2, Ints13, Raly, Rtl8a, Daam1, Col6a3, Atf3, Igfbp5, Plekhf1, Casq2,
Furin, Cx3cl1, Pecr, Luc7l2, Hccs, Tpm4, Klf4, Hk1, Copz2, Txlnb, Samm50, Ywhah, Plpp3, Egln3, Fbxw11, Tnks2, Idh3g, Gclm, Ndufa3, Acta1, Gpc1, Hspa8, Ahdc1, Mxd4, Ddi2,
Hrc, Mmp2, Ets1, Psmd4, Fabp1, HIAT1, Nme2, Prdx1, Serf2, Rnps1, Adprhl1, Acta2, Zeb1, Tpm1, Etfb, Dlc1, Mef2a, Vegfa, Inha, Cox8b, Cd36, Pmvk, Card19, Hhatl, Loxl1,
Nptxr, Mybpc3, Zfp36l1, Sdhb, Mrpl16, Marchf6

Gene list: Fenofibrate-215 mg/kg in Corn Oil-Rat-Heart-3d
